Organism: Homo sapiens
Source: Enrichr library RNAseq Automatic GEO Signatures Human
Set type: genes differentially expressed between conditions of a GEO RNA-seq study

Up-regulated or higher (250):
KCNH2, CNP, NLGN2, ILDR2, ITM2C, INF2, THBS1, MPDU1, CSPG4, MGLL, CNN3, HK1, AKR1C3, ABCF2, FOXA2, PSMB6, EFEMP1, TYSND1, SLC4A2, CAMKK1, FLII, FTL, DNM1, TK1, SENP3,
IFI44L, CHST3, ACSL5, NT5C3B, DSTN, CDH18, EFNB2, CXXC5, CCN1, LAPTM5, DNAJB1, AURKB, COL1A1, ARHGAP23, C1orf198, FMNL1, LASP1, ARHGAP45, SRGN, CUL4A, FBN1, PLOD2, AKR1B1, ERCC5, CAVIN1,
PDGFC, RPUSD4, RGS2, HLTF, S100A4, CDK1, IGFBP4, PRKAG2, INSIG1, CANT1, FBLN1, NHERF1, TRIM16, ZNF469, ARHGEF28, REPIN1, AR, EIF4EBP2, COL5A1, ALYREF, MYEOV, XAGE1A, UBB, MPDZ, CADM3,
FOXC1, LAMP1, KDM5C, MRC2, GDA, TRIM16L, GCLC, PAFAH1B1, PLAAT3, IL20RB, PER1, HPSE, UBC, NPR3, MYO18A, WDR62, ST3GAL4, PELP1, PLXND1, NCAPG2, ITPK1, ITGBL1, RFLNB, CBX2, USP11,
CBX4, CCDC80, KYNU, VAT1, PLSCR1, NEBL, PUDP, PLAC8, DVL2, HTATIP2, PCYT2, GEMIN4, FZD2, TM4SF1, IL18, LIMCH1, GGT5, RCCD1, UNC13D, BTBD6, CREB3L1, CUL1, DKK1, LRRK1, EMP2,
MAP2, SNAPC1, WWTR1, PEG10, ARHGAP29, PMP22, IPO5, TP53I13, VCL, DNAJB6, GCLM, RHEB, ATP6V0E2, NOM1, TFDP1, DCPS, EEF1A2, PAWR, COPS3, CNTROB, LMO7, DUSP3, LPAR1, GALNT15, LGALS3BP,
P3H3, ADPRHL1, MLH3, S1PR3, ZNF862, CDK16, NMT1, PODXL, MCAM, C1QBP, PPM1H, PCDH9, CPED1, KPNA2, ENPP2, TGFB2, AVPI1, PNMA1, FASTK, COL6A3, JMJD6, SULT1B1, ASAP3, RPA1, EIF4A1,
GPR180, DIO2, TBC1D2, LOX, ADGRL3, NUB1, TP53, TOB1, NQO1, ABCC2, UTP18, SMC1A, IL33R, ASF1B, NOTCH3, CLCN4, XAGE1B, PCDH7, SLIT2, GPD2, PLPP3, CELSR1, SEMA3C, FOXRED1, JPT1,
EDNRB, COL6A1, ALDH3A2, POLDIP2, TMUB1, TOX, ARHGDIA, SHMT1, STAC2, CTSD, CADM1, AGAP3, TCF19, COL5A2, ACTG1, TUBG1, PTGR1, PALLD, HTRA3, GAS6, PCID2, LRFN4, PHF19, MRPL38, HSPA1B,
PNP, ASS1, CDH6, TIPARP, SORT1, HMOX1, ANKRD13B, VSTM2L, SLC44A2, DDAH1, BEX1, TUBB3, HSPB1, CLUH, IKBKG, AKR1C1, CRYBG1, SGSM2, MBD3, HSP90AA1, SRPRA, AKR1C2, IRS2, MTSS2, TBC1D4

Down-regulated or lower (250):
PTK7, IL6ST, C1QTNF1, MACF1, IRX2, SMAD3, SYT14, ZNF704, STEAP2, GGA2, PTPN13, SH3KBP1, USP53, WDFY1, ATL3, CXCL8, SIRPA, SLC44A1, ZDBF2, CDKN1A, VCAN, LIF, ABCG1, TMEM33, SH3PXD2A,
EXPH5, SOD2, YES1, NEDD4L, AKT3, SDC1, CDC42BPA, PLAT, PID1, SORBS2, CYTIP, GXYLT2, MTDH, RNF152, SNAI2, C3, HDLBP, TP63, EGR1, TGFBR2, IL1A, EPG5, KLF9, DSP, CAMK4,
NECTIN1, MARVELD1, KREMEN1, B3GNT5, DNAH5, RPS6KA2, SPATS2L, FOSL2, ABCA6, EGFR, PANX1, PTPRD, DPYSL2, ZC3H12C, NFKBIZ, PTGFRN, ITGB4, PKNOX2, CSNK1E, TMEM154, NRIP1, RNF144B, MAP4K4, ETV6, MEX3C,
AGO2, LRP4, ITGA6, FLRT2, ZNF532, SLC37A2, AREG, MYH10, MYH9, ITGA2, ZNF827, MAST4, SEMA5A, ZNF518B, SETBP1, CALR, LAMC2, FBXO25, NIPAL3, ARFGEF3, EPB41L3, S100A2, ALKBH8, ASB1, SYNE2,
MIDEAS, TRIP12, ZMYND8, CDCP1, PTK2, TMEM132A, RIMKLB, HSP90B1, ZBTB10, PHLDB2, CA12, OPLAH, NEO1, CLMP, SLC12A7, FRMD4B, EDEM1, MCL1, PLXNB1, DTNA, GPCPD1, MET, RESF1, HYOU1, SYNJ2,
NIBAN1, PLAU, OLAH, FN1, STC1, ATM, NDRG1, SLC25A37, EREG, CD82, E2F7, ASAP2, MT1X, TRIO, PLA2R1, TXNIP, AHNAK, RAB31, MXD1, FMNL2, INO80D, PABPC1, DOCK4, CWF19L2, KIAA1549L,
LIMA1, PSD3, ST6GAL1, ZNF516, ZNF697, TNRC6B, BNC1, RB1CC1, SUSD5, AFF1, EGLN1, ITPRIPL2, PTPRS, DAB2IP, DOCK3, SPEG, CDYL2, FMNL3, FOXF1, PHACTR1, ADGRL2, MEGF8, KRT75, ROBO1, TNC,
HS6ST3, AKAP12, PDGFRA, ENC1, CREB5, ABI3BP, JMY, IRX2-DT, KCNMA1, KIAA1671, FERMT1, SLC22A23, N4BP2, TNFAIP3, XDH, CRKL, UBE4A, SAA2, TANC1, FOXP1, PIKFYVE, SEMA6D, COL17A1, GAREM1, LTBP3,
LCP1, ABCA13, SHISAL1, PALD1, LMAN1, FOXQ1, ZNF121, PRKDC, LTBP2, IL31RA, SPRY4, MTSS1, KMT2A, RASSF8, BCL6, TYMP, GAL, GASK1B, SDC4, TCF4, UGT8, LITAF, PDPN, PRNP, ANKS1B,
DNER, PPARGC1B, JAG2, MT2A, CPEB4, GPAM, RNF43, SESN2, SLC6A8, DCBLD2, DUSP6, TSPAN9, VEGFA, ACSL1, FZD3, AMOTL1, PHLDA1, SLC2A9, KDM7A, IGSF3, FEZ1, FOXO3, GPM6B, CPS1, H1-0

Gene list: Forkhead Box Q1-Regulated Breast GSE151059 1
Study: GSE151059
